BRD-K76236182_-666_A375_6.0_h_10.0_um
Homo sapiens, Harmonizome dataset LINCS L1000 CMAP Signatures of Differentially Expressed Genes for Small Molecules

Set type: small molecule perturbation
Association: gene-small molecule associations by differential expression of gene following small molecule perturbation
Measurement: gene expression by L1000 assay

Increased expression (55):
AARS1, ACTA2, ADM, ALDH1A1, ANXA1, ANXA4, ANXA5, APOD, CAST, CCNA1, CD36, CD44, CD55, COL3A1, ECM1, FN1, GBP2, GUSBP3, HDDC2, HMOX1, HOXB6, HS2ST1, IFITM2, ISG20, KIFAP3,
KRT14, KRT16, KRT23, KRT5, KRT6B, LGALS1, LOC100505650, LYZ, MAGEA3, MAGEA6, MMP11, MMP7, NOP53, PAPSS1, PDGFRA, PLCB1, PNKP, PRAME, RRP8, SAT1, SCGB1D2, SCGB2A1, SCGB2A2, SERPINE2, SLC1A1,
SMAD3, SOX9, TM4SF1, USP3, WIF1

Decreased expression (26):
1060P11.3, CALM1, CCNB1, CDC25A, CLPTM1, CXCL13, CYP51A1, GLIPR1, HHEX, HMGCS1, HSPA14, HSPA1A, HSPB8, IGKV1-5, MAT2A, NAT1, PEG10, PLOD2, PLTP, PPIF, PPP2R5E, PTGES, SCD, SQLE, SRSF2,
TENT5A
